Organism: Homo sapiens
Source: Enrichr library Sciplex Drug Perturbation Signatures 2025
Set type: genes differentially expressed after treatment with a drug or compound
Resource: https://jaspar.elixir.no/

Up-regulated or higher (497):
ERCC1, ANK1, ADGRE2, SLC22A23, ECHDC1, BET1L, AMFR, STX18, MUSK, MZT2A, RNF111, KTN1, PITPNA, RICTOR, GALNT5, MAPK3, MAPK6, PIGU, SLC2A3, KIF14, TMEM184B, VPS45, MYO18A, EDARADD, KMT2A,
KLHL5, MACROH2A1, RHOA, PCYOX1, TBL1X, UTP4, SUFU, KIZ, CALN1, GATAD2B, PDCD7, NCLN, NUMB, LTBP4, CSTF3, EHBP1, E2F3, MCEE, FNDC3B, SMAP2, JPT1, ATP5F1A, CCDC88A, SDC3, PTPN1,
SUMF1, EXOC3L2, MAP2K1, TXNRD1, BAG1, MSI2, USP32, DNAJC8, BMPR2, ABCB7, TANK, TRPC1, LTN1, STAU2, RNF10, CCNT1, CALR, KPNA6, XPR1, NUP133, LBR, TPX2, HBE1, STK4, FGGY,
FGF13, ERBIN, PCDHB16, CCNI, POLR2J3, USP14, FASTKD1, BAZ1B, STRBP, CALCOCO2, DYRK1A, EMC7, ARL15, ZNF804B, CUX1, LONRF2, LARP4, COP1, MAP3K5, ZNFX1, PPIL4, TTC28, GOLGB1, TET3, SPATC1L,
LSM14A, SERPINE1, SORT1, FAM13A, PPP1R12B, USP54, ZNF644, PLK4, BTBD7, FYB1, TNFRSF1B, KDM7A, TSC1, SNX13, KSR1, LPIN2, DCBLD2, QKI, SMG7, SLC2A13, ERO1B, TAOK3, ZMYND8, ARPC2, CHST11,
IQGAP2, AFF1, RPL37A, HDAC4, DYM, AFDN, TMPO, CALU, RERE, RPN2, PACS1, TXNDC11, KIF13A, DIAPH1, PDIA4, SUGP1, STRN, ACVR1B, FNBP1, RRP36, PRP4K, CERS6, PRKRIP1, BCLAF1, SPNS1,
ITPR1, COX7A2, RAB35, CIZ1, NFATC2, USP6NL, ANAPC16, PNPT1, MKI67, TP53BP1, CD63, NR6A1, EDEM3, PTBP3, ARHGAP17, HERC1, RPN1, PWWP2A, GALE, FIRRM, HSDL2, IST1, ANKRD17, BRD10, PTPN4,
SFXN1, ASCC1, KDM5B, MAP2K7, SELENOI, CHD6, SESN1, ORAI2, ATRX, NCOA3, CTNNBIP1, UBE2Q2, SPCS3, PHF20, RNF138, SCN9A, DMD, F8, RCOR1, SFI1, SEC24C, IL16, TTLL10, CANX, CTTN,
PRDX5, PPP1R10, TMEM120B, FOXP1, RHOC, AK3, OGT, LUC7L3, FLNB, PHIP, POLDIP3, NCKAP1, TNRC18, RPS12, GABRA3, STYXL1, TAF4, FAM53C, RACK1, TBL1XR1, TCTN3, RAB31, FBXL20, AFTPH, ARID3B,
CSNK2A2, COX6B1, PNPLA8, ELAPOR2, CARD11, AMMECR1, RBM15, SMC1A, MTDH, LRP12, POM121C, CAPN7, KNL1, TGFB1, ARHGEF2, SLTM, KIF2A, RPL38, CEP85L, SSBP2, ZBTB38, SRP72, DCAF6, GRIK1, CISD1,
STAT3, CASS4, GSE1, COPB2, RAB6A, SMAD2, TPM4, SUCLA2, NPLOC4, MTHFR, SEM1, SFXN5, ASPH, RAPGEF2, WASHC2C, COMMD1, SNX6, ANO6, BST2, SLC25A23, BCAT2, NEK7, AP3B1, H3-3B, LAPTM4B,
GABRG3, ACVR1, TRAPPC12, LIMS1, WDHD1, AKAP9, PTBP1, EIF4E, SYNJ2, UBE2D2, DNAJB6, IGSF1, TLK1, LMNA, SON, RHBDD2, ZNF592, SRGAP2, RNF40, FASN, STIM1, PTPN12, LRIG2, TNIK, SPC25,
FCSK, DNAAF9, ANKRD27, ZNF638, AGO3, HECTD4, WWC2, TAOK1, TMBIM6, PSMD1, TFDP2, ATF6, ZNF706, VPS72, IGF2BP2, RAB3GAP1, SSU72, NDUFB9, RANBP9, MFSD12, HPCAL1, RSF1, KIF3B, STEAP1B, SLC25A43,
FTL, AVL9, PRPF8, CD47, SIRAL2, SERPINB9, TMEM123, ZBTB20, PAN3, MEIOB, CRTC1, ANKRD12, NFXL1, HERC2, IMMP2L, CPEB4, RPLP1, EIF4G3, PRKCA, MEF2C, BACH2, SLC5A3, PRKACB, FAU, MIMS2,
ANO10, MACO1, USP9X, SDHB, ZNF770, SFTPA2, SLC38A2, CCDC12, RNF157, SSR2, ADAMTS3, ANKIB1, KREMEN1, NOSTRIN, UBTF, SSC4D, PLD3, ZC3H6, APOLD1, SMYD3, FBRSL1, NR2F2, KDM2A, ATXN2L, PTGS1,
NLK, MFSD2B, UBE3C, R3HDM1, P4HB, HBA1, NIPSNAP2, RNF213, PCNT, CA8, ADGRB3, FKBP3, UBE2D3, AHCYL1, ZMIZ1, TMEM165, OR2AT4, ELP4, RPS18, ZNF445, LUC7L, AGPAT3, FBXO34, TLE2, HECTD1,
UQCR11, MRPL14, EPB41, NUP153, NOP56, FLNC, DNAJC5, SRRM2, ZNF3, CCDC18, SPG7, NUCB1, SLC44A5, EP400, ETV6, MACF1, ENTPD4, LSM7, FAM13B, ZNF655, SLC3A2, CORO1C, DCUN1D4, ARLN, NMT1,
UBN2, NEDD4, SRPK2, CD2AP, NEK1, ARID3A, PSMA7, ASAP1, BTAF1, CFAP161, TAPT1, TMED9, BPTF, STIL, KCNH2, TNRC6B, TCF12, POLH, AGO2, UBE2H, LRCH3, YY1, PHF21A, MCAM, ATXN3,
PGP, MAP3K20, CMIP, HIBADH, UBXN7, COX8A, TDG, TMEM87B, ACER2, COG5, SUMF2, TOP6BL, PROC, GBE1, PUM1, TRPS1, CNOT6, SFMBT2, FBXL13, DYNC2I1, ZER1, TACC1, RPSA, PHC3, FBXO11,
TIPARP, SH3GL1, ERMP1, COX6A1, SIN3A, MRPL52, MAML2, PDCD11, ADAMTS14, EHBP1L1, ASH1L, ZNF124, CELF1, MBNL1, TUSC3, YDJC, BUB1, RRAS2, MPZ, CENPB, MTOR, STXBP5

Down-regulated or lower (498):
AAK1, AARS1, ABCB9, ABHD3, ABL1, ACACA, ACAP2, ACO2, ACSM3, ADAMTSL4, AFG2A, AGAP3, AGPS, AIG1, AK1, ALDH1A2, AMBRA1, ANKMY2, ANKRD11, ANKRD28, ANTXR2, AOPEP, AP2A1, API5, ARB2A,
ARFGEF1, ARFGEF2, ARHGAP15, ARHGAP18, ARHGAP6, ARID1B, ARIH1, ASCC3, ASPM, ATAD5, ATG7, ATP5MC3, ATP6V0A2, ATXN2, B3GALNT2, BAZ1A, BAZ2B, BCAT1, BCL2L1, BICRAL, BIRC6, BMP2K, BRAT1, BRCA1, BRD4,
BRIP1, BTBD1, BTF3L4, BZW2, CAB39, CARS1, CCDC138, CCNY, CDC14A, CDC27, CDC45, CDK17, CDYL, CELF2, CENPO, CEP192, CHAF1A, CHCHD3, CHD7, CHD8, CIAO1, CKAP5, CLASP2, CLINT1, CLNS1A,
CLSTN1, CNOT1, CNOT10, CNOT2, COMT, COPA, COX5A, CPED1, CRKL, CRPPA, CS, CSE1L, CSMD1, CSNK1A1, CSPP1, CTBP2, CUL1, DAPK1, DAZAP1, DCAF5, DCAF7, DCHS2, DDX10, DDX17, DKC1,
DLG1, DNM2, DNMT1, DOCK8, DSCAM, DTL, DYNC1H1, ECPAS, EEF2, EFTUD2, EIF2B3, EIF2S3, EIF3E, EIF3H, EIF4G1, EIF5B, EIPR1, ELOVL6, ENO1, ENOSF1, EPC1, EPRS1, ERICH1, ESYT1, EXT1,
EYA3, FAF1, FAM168A, FAM178B, FAM241A, FANCD2, FANCI, FANCL, FBXO22, FBXW7, FCHO2, FCHSD2, FDFT1, FDPS, FHIT, FLNA, FNBP4, FOXJ3, FRRS1, GALK2, GAPDH, GCFC2, GCNT2, GDI2, GEMIN5,
GINS4, GMDS, GNB1, GNGT1, GOLGA4, GOLM2, GPCPD1, GPHN, GPHRA, GSTCD, GTF2F2, GTF2H3, H2AZ2, HACD3, HADHB, HBS1L, HEATR1, HLCS, HMGCS1, HMMR, HNRNPR, HNRNPU, HOMER2, HP1BP3, HSP90AA1,
HSP90B1, HSPA4, IARS1, IGF1R, IGF2R, IKBIP, INO80, INPP5B, INVS, IPO7, ITCH, ITFG1, ITGB1BP1, ITGB3BP, JARID2, JMJD1C, KANSL1, KAT6A, KATNBL1, KAZN, KDM3B, KDM4C, KHDC4, KIAA0319L, KIF15,
KIF18B, KIF20B, KIF21A, KPNA4, KPNB1, LCLAT1, LDHA, LDLR, LDLRAD3, LIMD1, LMBR1, LPIN1, LRBA, LRCH1, LRP8, LRRC41, LRSAM1, LTBP1, LYN, LYRM7, MACC1, MAP3K3, MAP4, MAP7, MAP7D3,
MAPK1, MAPKAP1, MARCHF3, MARF1, MCM9, MDN1, MICAL3, MINDY3, MMS22L, MOB3B, MROH1, MRPS25, MRPS27, MRRF, MRTO4, MSN, MTF2, MTHFD1, MTREX, MVD, MYB, NAA15, NARS2, NASP, NCAPG2,
NCBP1, NCOA2, NDUFAF2, NDUFS1, NDUFV1, NEBL, NETO2, NFAT5, NFATC3, NFYC, NIBAN1, NMU, NOC2L, NOL10, NOP58, NPRL3, NRF1, NSD1, NSD2, NUCKS1, NUP160, NUP214, NUP58, NUP93, ODF2,
OGA, OGDH, ORC4, OSBPL9, P4HA1, PAAF1, PBRM1, PCSK6, PDE4A, PDE4D, PDIA3, PDIA6, PDLIM5, PDS5A, PDSS2, PEAK1, PFDN2, PFKFB3, PFN1, PGK1, PGRMC2, PHF12, PHF2, PICALM, PIK3CB,
PIP5K1B, PITRM1, PKM, PKN2, PKP4, PLCL1, PLSCR1, POLA1, POLR1A, POLR2B, POM121, POTEF, PPA1, PPARGC1B, PPIL2, PPM1G, PPP1R12A, PPP1R21, PPP2R5C, PPP3CA, PPP4R1, PPP4R3A, PRC1, PRELID2, PREPL,
PRKAR1B, PRKCB, PRKCSH, PRKDC, PRMT3, PRMT7, PRPF40A, PSMD14, PSMD5, PUM3, QPCTL, RAB11FIP1, RAB8B, RABGAP1L, RAD51B, RAI1, RBBP4, RBBP8, RBL1, RBM28, RBM6, RBMX, RC3H1, RCC1L, RHOT1,
RMND1, RNF168, ROCK2, RPL10A, RPL12, RPL15, RPL22, RPL28, RPL30, RPL35A, RPL7L1, RPL8, RPLP0, RPRD1A, RPS5, RPS6KA3, RRM1, RRP1B, RSRP1, RUFY1, S100PBP, SAFB, SAMSN1, SCAF11, SCAI,
SCFD2, SEC13, SEC24B, SENP5, SEPTIN9, SERPINA2, SETD5, SFPQ, SGMS1, SHLD2, SHTN1, SIK3, SIL1, SIPA1L1, SLC25A1, SLC25A17, SLC25A21, SLC27A5, SLC35D4, SLC39A11, SLC7A11, SMARCA4, SMARCC1, SMURF2, SND1,
SNRPB, SNTB2, SNX14, SNX3, SPG11, SPIDR, SPTBN1, SRBD1, SRPK1, SSBP3, SSRP1, ST3GAL3, ST7L, STAG2, STAT5A, SUPT3H, SUPT6H, SUSD1, SYCP2L, TAB2, TAF1, TAF12, TAF15, TAF4B, TASOR2,
TBC1D8, TCAIM, TCOF1, TCP1, TENM1, TFDP1, THRAP3, TIMP1, TM9SF4, TMEM116, TMEM135, TMEM87A, TMOD3, TNFAIP8, TNPO3, TOMM20, TOP2A, TPP2, TPR, TRMT2B, TRRAP, TSLIG1, TUBB, TULP4, TUT4,
TXLNG, TXNDC12, U2SURP, UBE2L3, UBE3A, UBN1, UBP1, UBR4, UCK2, UGGT2, UIMC1, UNC13D, URB1, USP15, USP24, UVRAG, VAPA, VARS1, VIM, VMP1, VPS13D, VPS39, WDFY2, WDR12, WDR43,
WRN, WSB1, WWOX, WWP2, XPO1, XPO5, XRCC5, YIF1B, ZC3H8, ZCCHC7, ZEB2, ZFYVE9, ZNF106, ZNF207, ZNF280D, ZNF292, ZNF326, ZNF429, ZNF518A, ZNF562, ZNF609, ZNF83, ZRANB2

Gene list: K562 INO-1001 10NM 24H
